Organism: Homo sapiens
Source: Enrichr library LINCS L1000 Chem Pert
Set type: genes differentially expressed after treatment with a drug or compound
Resource: https://clue.io/

Up-regulated or higher (20):
- WSB2 (WD repeat and SOCS box containing 2)
- AMZ2 (archaelysin family metallopeptidase 2)
- ADH5 (alcohol dehydrogenase 5 (class III), chi polypeptide)
- DCUN1D4 (defective in cullin neddylation 1 domain containing 4)
- AKAP13 (A-kinase anchoring protein 13)
- P4HA2 (prolyl 4-hydroxylase subunit alpha 2)
- WNT7A (Wnt family member 7A)
- PLPP1 (phospholipid phosphatase 1)
- SOX11 (SRY-box transcription factor 11)
- ABCA5 (ATP binding cassette subfamily A member 5)
- DDX19A (DEAD-box helicase 19A)
- AOX1 (aldehyde oxidase 1)
- ASPN (asporin)
- RREB1 (ras responsive element binding protein 1)
- RPA1 (replication protein A1)
- NOP14-AS1 (NOP14 antisense RNA 1)
- NPEPL1 (aminopeptidase like 1)
- ATP6V0C (ATPase H+ transporting V0 subunit c)
- SLC5A6 (solute carrier family 5 member 6)
- REEP4 (receptor accessory protein 4)

Down-regulated or lower (16):
CEP135, ATF1, KXD1, TMT1A, HNRNPH3, FERMT2, RABEPK, COLQ, COCH, LBP, NEU2, LAMB4, IL12A, AMDHD2, PREPL, EPB41L1

Gene list: CPC002 PC3 24H-sb 408124-10.0
